Gene list: CPC012 MCF7 24H-BRD-K41429297-10.0
Species: Homo sapiens
Database: Enrichr library LINCS L1000 Chem Pert
Set type: genes differentially expressed after treatment with a drug or compound
Resource: https://clue.io/

Up-regulated or higher (56):
SOX11, TRIM13, HUS1, ATP8A1, C2CD5, LOC100499177, CDHR1, CACNG4, CEP72, DPT, RNF34, KAZALD1, DRD2, COLGALT2, NPEPL1, ARHGDIA, PTK2B, STK10, RRP8, IL16, CCL25, GFAP, CDKN2A, CACNG5, ATF4,
HNRNPA3, ERAP1, B9D2, DPF2, MAIP1, CYP2W1, EDA, GAPDH, FOXM1, ADA, ADH5, WNT7A, IL22RA1, WSB2, PKLR, TCF12, ERBB3, SLC27A3, EGOT, SNCA, CA5BP1, REEP4, DYNC2LI1, RPA1, CEP164,
DUSP3, HSD17B11, DSTNP2, RBM15B, ACTG1, ASRGL1

Down-regulated or lower (32):
AKAP13, AKIRIN2-AS1, AKR1A1, ALDOA, APOA1, ARHGAP26, ASGR1, ATP8B2, ATP8B4, ATRX, CLEC1B, CYLD, CYP1A1, DEGS1, DNAJC4, EGLN1, FEZ2, GYG2, IDH1, IFRD1, IKBKE, ISL1, KEAP1, MPP3, NET1,
PLEKHH3, PTPRF, S100A13, SNHG20, STAT5B, TSPAN3, TUBB6
